Organism: Homo sapiens
Source: Harmonizome dataset Tahoe Therapeutics Tahoe 100M Perturbation Atlas
Set type: drug perturbation
Association: gene-drug perturbation associations by differential expression of gene following drug perturbation
Measurement: gene expression by RNA-seq

Increased expression (100):
- HSP90AB1 (heat shock protein 90 alpha family class B member 1)
- PNISR (PNN interacting serine and arginine rich protein)
- ECPAS (Ecm29 proteasome adaptor and scaffold)
- HSP90B1 (heat shock protein 90 beta family member 1)
- KTN1 (kinectin 1)
- RTN4 (reticulon 4)
- CDKAL1 (CDKAL1 threonylcarbamoyladenosine tRNA methylthiotransferase)
- BCAT1 (branched chain amino acid transaminase 1)
- MKI67 (marker of proliferation Ki-67)
- ENO1 (enolase 1)
- PHLPP1 (PH domain and leucine rich repeat protein phosphatase 1)
- ANKRD11 (ankyrin repeat domain 11)
- CCT6A (chaperonin containing TCP1 subunit 6A)
- SRPK2 (SRSF protein kinase 2)
- NR6A1 (nuclear receptor subfamily 6 group A member 1)
- PDS5A (PDS5 cohesin associated factor A)
- MED13 (mediator complex subunit 13)
- SERBP1 (SERPINE1 mRNA binding protein 1)
- PPP2R5E (protein phosphatase 2 regulatory subunit B'epsilon)
- PFN1 (profilin 1)
- SRRM2 (serine/arginine repetitive matrix 2)
- CCSER1 (coiled-coil serine rich protein 1)
- HMGA1 (high mobility group AT-hook 1)
- LRBA (LPS responsive beige-like anchor protein)
- CENPF (centromere protein F)
- ETNK1 (ethanolamine kinase 1)
- HNRNPA3 (heterogeneous nuclear ribonucleoprotein A3)
- ANP32E (acidic nuclear phosphoprotein 32 family member E)
- TRPM7 (transient receptor potential cation channel subfamily M member 7)
- HUWE1 (HECT, UBA and WWE domain containing E3 ubiquitin protein ligase 1)
- SET (SET nuclear proto-oncogene)
- RBM25 (RNA binding motif protein 25)
- VPS13B (vacuolar protein sorting 13 homolog B)
- RPS14 (ribosomal protein S14)
- APBB2 (amyloid beta precursor protein binding family B member 2)
- RPL35A (ribosomal protein L35a)
- NR2F1 (nuclear receptor subfamily 2 group F member 1)
- NEBL (nebulette)
- ATP5F1A (ATP synthase F1 subunit alpha)
- HNRNPR (heterogeneous nuclear ribonucleoprotein R)
- TOM1L2 (target of myb1 like 2 membrane trafficking protein)
- PHF14 (PHD finger protein 14)
- PCBP2 (poly(rC) binding protein 2)
- RPL9 (ribosomal protein L9)
- ITGB1 (integrin subunit beta 1)
- FN1 (fibronectin 1)
- SHLD2 (shieldin complex subunit 2)
- SNX9 (sorting nexin 9)
- ERBIN (erbb2 interacting protein)
- NSMCE2 (NSE2 SUMO ligase component of SMC5/6 complex)
- LSAMP (limbic system associated membrane protein)
- EIF4B (eukaryotic translation initiation factor 4B)
- UBE2V1 (ubiquitin conjugating enzyme E2 V1)
- RPS12 (ribosomal protein S12)
- ABCE1 (ATP binding cassette subfamily E member 1)
- HSPA9 (heat shock protein family A (Hsp70) member 9)
- ZFYVE16 (zinc finger FYVE-type containing 16)
- LRRTM4 (leucine rich repeat transmembrane neuronal 4)
- UBE3A (ubiquitin protein ligase E3A)
- RAB8B (RAB8B, member RAS oncogene family)
- TRIM37 (tripartite motif containing 37)
- NOP56 (NOP56 ribonucleoprotein)
- PNN (pinin, desmosome associated protein)
- HNRNPLL (heterogeneous nuclear ribonucleoprotein L like)
- ENAH (ENAH actin regulator)
- CCT8 (chaperonin containing TCP1 subunit 8)
- BIRC6 (baculoviral IAP repeat containing 6)
- SLC25A26 (solute carrier family 25 member 26)
- TASOR2 (transcription activation suppressor family member 2)
- BCLAF1 (BCL2 associated transcription factor 1)
- KIF5C (kinesin family member 5C)
- MTHFD1L (methylenetetrahydrofolate dehydrogenase (NADP+ dependent) 1 like)
- CWC27 (CWC27 spliceosome associated cyclophilin)
- MGA (MAX dimerization protein MGA)
- DOCK4 (dedicator of cytokinesis 4)
- RPL36A (ribosomal protein L36a)
- TPP2 (tripeptidyl peptidase 2)
- CELF1 (CUGBP Elav-like family member 1)
- NF1 (neurofibromin 1)
- FARP2 (FERM, ARH/RhoGEF and pleckstrin domain protein 2)
- LIMS1 (LIM zinc finger domain containing 1)
- SLK (STE20 like kinase)
- S100A9 (S100 calcium binding protein A9)
- NFE2L1 (NFE2 like bZIP transcription factor 1)
- PEG10 (paternally expressed 10)
- LUC7L3 (LUC7 like 3 pre-mRNA splicing factor)
- RFLNA (refilin A)
- DIAPH3 (diaphanous related formin 3)
- SLC4A7 (solute carrier family 4 member 7)
- PAFAH1B2 (platelet activating factor acetylhydrolase 1b catalytic subunit 2)
- PNPT1 (polyribonucleotide nucleotidyltransferase 1)
- CCDC88A (coiled-coil and HOOK domain protein 88A)
- AKT3 (AKT serine/threonine kinase 3)
- RNF220 (ring finger protein 220)
- TM9SF3 (transmembrane 9 superfamily member 3)
- ZNF207 (zinc finger protein 207)
- CDC27 (cell division cycle 27)
- HELLS (helicase, lymphoid specific)
- GMPS (guanosine monophosphate synthase)
- HNRNPA2B1 (heterogeneous nuclear ribonucleoprotein A2/B1)

Decreased expression (100):
ERBB4 NPAS3 SCD ZNF608 FMNL2 CTNNA2 GBE1 TENM3 SLC2A3 DDX5 TAF1D RAD51B ATP11A ARB2A VMP1 FOXO3 NGLY1 ACTG1 KDM3A CADM2 RAP1B OSBPL10 TPD52 SLF1 ERC1
RERE ALDH7A1 FBXO11 DPYSL2 ZFAND3 NFIA WSB1 STAT1 POFUT4 MXI1 FOXJ3 GNAS PLEKHB2 ARID2 ARFGEF3 EGLN1 CDK19 PFKFB3 ARHGEF10 GLG1 NR4A3 SUN1 APP HECTD4 RPL13A
FAM13A APBA2 EIF4G3 NXN ZNF544 ELF2 TTC3 RIGI SEMA3D NBEAL1 COL5A2 GRID2 DDX3X WDPCP RBPJ KDM7A JARID2 MCTP1 TANC2 DYNC1H1 HDLBP IGF2BP3 MKLN1 ADGRG6 ERO1A
REV3L NR5A2 DNAJC1 MLIP DST ATRN CFDP1 CABIN1 P4HA1 KDM5B NFIB SF3B1 TNFRSF10B RPS20 AGAP1 BRWD3 TAS2R14 POU2F1 RPL27A ZNF33A TAOK1 AHCYL2 ZFHX3 STRBP CHSY1

Gene list: Benproperine (phosphate)_C-33 A
Benproperine (phosphate) perturbation in C-33 A cell line (Tahoe Therapeutics)
